CPC006 LOVO 6H-tg101348-11.1
Homo sapiens, Enrichr library LINCS L1000 Chem Pert

Set type: genes differentially expressed after treatment with a drug or compound
Resource: https://clue.io/

Up-regulated or higher (94):
- ABI2 (abl interactor 2)
- ACO2 (aconitase 2)
- AP3B1 (adaptor related protein complex 3 subunit beta 1)
- APMAP (adipocyte plasma membrane associated protein)
- APOA1 (apolipoprotein A1)
- APPBP2 (amyloid beta precursor protein binding protein 2)
- ARHGAP28 (Rho GTPase activating protein 28)
- ARSD (arylsulfatase D)
- AURKA (aurora kinase A)
- C11orf71 (chromosome 11 open reading frame 71)
- C1orf116 (chromosome 1 open reading frame 116)
- C2CD2L (C2CD2 like)
- CA12 (carbonic anhydrase 12)
- CACNA1D (calcium voltage-gated channel subunit alpha1 D)
- CADM4 (cell adhesion molecule 4)
- CALM1 (calmodulin 1)
- CALU (calumenin)
- CAPN10 (calpain 10)
- CAPN9 (calpain 9)
- CCDC59 (coiled-coil domain containing 59)
- CCHCR1 (coiled-coil alpha-helical rod protein 1)
- CCND2 (cyclin D2)
- CCNL1 (cyclin L1)
- CD4 (CD4 molecule)
- CDC14B (cell division cycle 14B)
- CDC45 (cell division cycle 45)
- CEP104 (centrosomal protein 104)
- CLCN7 (Cl-/H+ antiporter 7)
- CLEC4A (C-type lectin domain family 4 member A)
- COCH (cochlin)
- DDB2 (damage specific DNA binding protein 2)
- DNASE1L3 (deoxyribonuclease 1L3)
- DR1 (down-regulator of transcription 1)
- DSTNP2 (DSTN pseudogene 2)
- DYRK1B (dual specificity tyrosine phosphorylation regulated kinase 1B)
- E2F3 (E2F transcription factor 3)
- EI24 (EI24 autophagy associated transmembrane protein)
- ENPP1 (ectonucleotide pyrophosphatase/phosphodiesterase 1)
- ETV2 (ETS variant transcription factor 2)
- FBXO9 (F-box protein 9)
- GBE1 (1,4-alpha-glucan branching enzyme 1)
- GINS2 (GINS complex subunit 2)
- GTF2H3 (general transcription factor IIH subunit 3)
- GZMH (granzyme H)
- H2BC4 (H2B clustered histone 4)
- HLA-DRA (major histocompatibility complex, class II, DR alpha)
- IDH3B (isocitrate dehydrogenase (NAD(+)) 3 non-catalytic subunit beta)
- IMPDH1 (inosine monophosphate dehydrogenase 1)
- INKA2 (inka box actin regulator 2)
- ITGB4 (integrin subunit beta 4)
- ITIH3 (inter-alpha-trypsin inhibitor heavy chain 3)
- ITIH4 (inter-alpha-trypsin inhibitor heavy chain 4)
- KCNH6 (potassium voltage-gated channel subfamily H member 6)
- KCNK1 (potassium two pore domain channel subfamily K member 1)
- KDM3A (lysine demethylase 3A)
- KIF15 (kinesin family member 15)
- LSM14A (LSM14A mRNA processing body assembly factor)
- MARS1 (methionyl-tRNA synthetase 1)
- MTERF3 (mitochondrial transcription termination factor 3)
- NIBAN1 (niban apoptosis regulator 1)
- NOTCH1 (notch receptor 1)
- NOX4 (NADPH oxidase 4)
- NPM1 (nucleophosmin 1)
- NPY (neuropeptide Y)
- NR0B1 (nuclear receptor subfamily 0 group B member 1)
- NR0B2 (nuclear receptor subfamily 0 group B member 2)
- NRG1 (neuregulin 1)
- ODR4 (odr-4 GPCR localization factor homolog)
- P4HA2 (prolyl 4-hydroxylase subunit alpha 2)
- PATJ (PATJ crumbs cell polarity complex component)
- POU3F2 (POU class 3 homeobox 2)
- PRCP (prolylcarboxypeptidase)
- QKI (QKI, KH domain containing RNA binding)
- RAD50 (RAD50 double strand break repair protein)
- RASA1 (RAS p21 protein activator 1)
- RENBP (renin binding protein)
- RSU1 (Ras suppressor protein 1)
- SKP1 (S-phase kinase associated protein 1)
- SMC1A (structural maintenance of chromosomes 1A)
- SZRD1 (SUZ RNA binding domain containing 1)
- TAF1A (TATA-box binding protein associated factor, RNA polymerase I subunit A)
- TAOK2 (TAO kinase 2)
- TAX1BP1 (Tax1 binding protein 1)
- TCTA (T cell leukemia translocation altered)
- TM4SF1 (transmembrane 4 L six family member 1)
- TMEM230 (transmembrane protein 230)
- TMEM97 (transmembrane protein 97)
- VCAM1 (vascular cell adhesion molecule 1)
- VWA7 (von Willebrand factor A domain containing 7)
- WASHC3 (WASH complex subunit 3)
- ZNF821 (zinc finger protein 821)
- ZNF83 (zinc finger protein 83)
- ZNF862 (zinc finger protein 862)
- ZNF91 (zinc finger protein 91)

Down-regulated or lower (114):
- ABCC6 (ATP binding cassette subfamily C member 6)
- ABCF2 (ATP binding cassette subfamily F member 2)
- ACHE (acetylcholinesterase (Yt blood group))
- ACOT7 (acyl-CoA thioesterase 7)
- ADM (adrenomedullin)
- AFF1 (ALF transcription elongation factor 1)
- AKR1C1 (aldo-keto reductase family 1 member C1)
- ALDOAP2 (ALDOA pseudogene 2)
- ALX3 (ALX homeobox 3)
- AMIGO2 (adhesion molecule with Ig like domain 2)
- AMMECR1 (AMMECR nuclear protein 1)
- ANGPT2 (angiopoietin 2)
- APEH (acylaminoacyl-peptide hydrolase)
- ARHGAP33 (Rho GTPase activating protein 33)
- ARL3 (ARF like GTPase 3)
- ARPC2 (actin related protein 2/3 complex subunit 2)
- ATN1 (atrophin 1)
- ATP6V0E1 (ATPase H+ transporting V0 subunit e1)
- B3GALT2 (beta-1,3-galactosyltransferase 2)
- BAHCC1 (BAH domain and coiled-coil containing 1)
- BCL10 (BCL10 immune signaling adaptor)
- CALY (calcyon neuron specific vesicular protein)
- CASP3 (caspase 3)
- CCDC15 (coiled-coil domain containing 15)
- CCL5 (C-C motif chemokine ligand 5)
- CD209 (CD209 molecule)
- CD6 (CD6 molecule)
- CDC40 (cell division cycle 40)
- CDK10 (cyclin dependent kinase 10)
- CDKN1C (cyclin dependent kinase inhibitor 1C)
- CEP57 (centrosomal protein 57)
- CNDP2 (carnosine dipeptidase 2)
- DBP (D-box binding PAR bZIP transcription factor)
- DCAF6 (DDB1 and CUL4 associated factor 6)
- DPF2 (double PHD fingers 2)
- DSN1 (DSN1 component of MIS12 kinetochore complex)
- DTNA (dystrobrevin alpha)
- DUSP3 (dual specificity phosphatase 3)
- ECEL1 (endothelin converting enzyme like 1)
- ECHDC1 (ethylmalonyl-CoA decarboxylase 1)
- EHD1 (EH domain containing 1)
- EHMT1 (euchromatic histone lysine methyltransferase 1)
- EIF3G (eukaryotic translation initiation factor 3 subunit G)
- EPHB1 (EPH receptor B1)
- EPM2A (EPM2A glucan phosphatase, laforin)
- EPS8 (EGFR pathway substrate 8, signaling adaptor)
- FAM149B1 (family with sequence similarity 149 member B1)
- FGFR3 (fibroblast growth factor receptor 3)
- FHL2 (four and a half LIM domains 2)
- FKBP1A (FKBP prolyl isomerase 1A)
- FOXG1 (forkhead box G1)
- FUBP1 (far upstream element binding protein 1)
- GABRP (gamma-aminobutyric acid type A receptor subunit pi)
- GABRR2 (gamma-aminobutyric acid type A receptor subunit rho2)
- GIT2 (GIT ArfGAP 2)
- GNA11 (G protein subunit alpha 11)
- GPAA1 (glycosylphosphatidylinositol anchor attachment 1)
- GPRASP3 (G protein-coupled receptor associated sorting protein family member 3)
- GRIN1 (glutamate ionotropic receptor NMDA type subunit 1)
- GUF1 (GTP binding elongation factor GUF1)
- GYG2 (glycogenin 2)
- HADHA (hydroxyacyl-CoA dehydrogenase trifunctional multienzyme complex subunit alpha)
- HBB (hemoglobin subunit beta)
- HEMK1 (HemK methyltransferase 1, mitochondrial release factors N(5)-glutamine)
- HLTF (helicase like transcription factor)
- HNRNPH2 (heterogeneous nuclear ribonucleoprotein H2)
- IL13RA1 (interleukin 13 receptor subunit alpha 1)
- IL16 (interleukin 16)
- INF2 (inverted formin 2)
- ING1 (inhibitor of growth family member 1)
- JPT2 (Jupiter microtubule associated homolog 2)
- KDSR (3-ketodihydrosphingosine reductase)
- LINC01565 (long independently transcribed non-coding RNA 1565)
- MACF1 (microtubule actin crosslinking factor 1)
- MAPKAPK2 (MAPK activated protein kinase 2)
- MRPS2 (mitochondrial ribosomal protein S2)
- MTCL1 (microtubule crosslinking factor 1)
- MYBL2 (MYB proto-oncogene like 2)
- MYO1F (myosin IF)
- NOP14-AS1 (NOP14 antisense RNA 1)
- NOS3 (nitric oxide synthase 3)
- NPBWR2 (neuropeptides B and W receptor 2)
- NPRL2 (NPR2 like, GATOR1 complex subunit)
- NRAS (NRAS proto-oncogene, GTPase)
- NUDT21 (nudix hydrolase 21)
- PIGB (phosphatidylinositol glycan anchor biosynthesis class B)
- PMP22 (peripheral myelin protein 22)
- POLR1HASP (POLR1H antisense, pseudogene)
- POP4 (POP4 ribonuclease P/MRP subunit)
- PSMD10 (proteasome 26S subunit, non-ATPase 10)
- RABEPK (Rab9 effector protein with kelch motifs)
- RBM6 (RNA binding motif protein 6)
- SH3BP5 (SH3 domain binding protein 5)
- SMNDC1 (survival motor neuron domain containing 1)
- TCF3 (transcription factor 3)
- TCTN3 (tectonic family member 3)
- TGM4 (transglutaminase 4)
- TIMM9 (translocase of inner mitochondrial membrane 9)
- TMEM258 (transmembrane protein 258)
- TOP2A (DNA topoisomerase II alpha)
- TPI1 (triosephosphate isomerase 1)
- TRPM3 (transient receptor potential cation channel subfamily M member 3)
- UBE3C (ubiquitin protein ligase E3C)
- USP14 (ubiquitin specific peptidase 14)
- ZNF10 (zinc finger protein 10)
- ZNF148 (zinc finger protein 148)
- ZNF839 (zinc finger protein 839)
- ZNF84 (zinc finger protein 84)
- ZNF93 (zinc finger protein 93)
- ZNHIT1 (zinc finger HIT-type containing 1)
- ZNRF4 (zinc and ring finger 4)
- ZP2 (zona pellucida glycoprotein 2)
- ZPBP (zona pellucida binding protein)
- ZRSR2 (zinc finger CCCH-type, RNA binding motif and serine/arginine rich 2)
